trichostatin A-5017
Homo sapiens, Harmonizome dataset CMAP Signatures of Differentially Expressed Genes for Small Molecules

Set type: small molecule perturbation
Association: gene-small molecule associations by differential expression of gene following small molecule perturbation
Measurement: gene expression by microarray

Increased expression (98):
- AAMDC (adipogenesis associated Mth938 domain containing)
- ACSBG1 (acyl-CoA synthetase bubblegum family member 1)
- ACSF2 (acyl-CoA synthetase family member 2)
- ADM (adrenomedullin)
- AGFG2 (ArfGAP with FG repeats 2)
- AHDC1 (AT-hook DNA binding motif containing 1)
- AHNAK2 (AHNAK nucleoprotein 2)
- APLP1 (amyloid beta precursor like protein 1)
- ASAP3 (ArfGAP with SH3 domain, ankyrin repeat and PH domain 3)
- ATOSB (atos homolog B)
- ATP8A1 (ATPase phospholipid transporting 8A1)
- BAIAP3 (BAI1 associated protein 3)
- CALCOCO1 (calcium binding and coiled-coil domain 1)
- CLGN (calmegin)
- CRISPLD2 (cysteine rich secretory protein LCCL domain containing 2)
- CSRP2 (cysteine and glycine rich protein 2)
- CYLD (CYLD lysine 63 deubiquitinase)
- CYP46A1 (cytochrome P450 family 46 subfamily A member 1)
- DHRS2 (dehydrogenase/reductase 2)
- DNAJC12 (DnaJ heat shock protein family (Hsp40) member C12)
- DPYSL4 (dihydropyrimidinase like 4)
- DYRK3 (dual specificity tyrosine phosphorylation regulated kinase 3)
- EFNB3 (ephrin B3)
- ELOVL4 (ELOVL fatty acid elongase 4)
- EMP1 (epithelial membrane protein 1)
- ETV5 (ETS variant transcription factor 5)
- FAXDC2 (fatty acid hydroxylase domain containing 2)
- FKBP1B (FKBP prolyl isomerase 1B)
- FSCN1 (fascin actin-bundling protein 1)
- FYN (FYN proto-oncogene, Src family tyrosine kinase)
- GEM (GTP binding protein overexpressed in skeletal muscle)
- GLDC (glycine decarboxylase)
- GLRX (glutaredoxin)
- GPRC5B (G protein-coupled receptor class C group 5 member B)
- GRK5 (G protein-coupled receptor kinase 5)
- H1-0 (H1.0 linker histone)
- H1-3 (H1.3 linker histone, cluster member)
- HEY1 (hes related family bHLH transcription factor with YRPW motif 1)
- HLA-DQB1 (major histocompatibility complex, class II, DQ beta 1)
- HMOX1 (heme oxygenase 1)
- KIF21B (kinesin family member 21B)
- KIF5C (kinesin family member 5C)
- LZTS3 (leucine zipper tumor suppressor family member 3)
- MAP1A (microtubule associated protein 1A)
- MAP1B (microtubule associated protein 1B)
- MARK4 (microtubule affinity regulating kinase 4)
- MUC3B (mucin 3B, cell surface associated)
- NES (nestin)
- NPC1 (NPC intracellular cholesterol transporter 1)
- NRTN (neurturin)
- NSUN6 (NOP2/Sun RNA methyltransferase 6)
- NXN (nucleoredoxin)
- PADI3 (peptidyl arginine deiminase 3)
- PDE4A (phosphodiesterase 4A)
- PIK3CD (phosphatidylinositol-4,5-bisphosphate 3-kinase catalytic subunit delta)
- PLCG2 (phospholipase C gamma 2)
- PLLP (plasmolipin)
- PMEL (premelanosome protein)
- PPARD (peroxisome proliferator activated receptor delta)
- PRPH (peripherin)
- RAI2 (retinoic acid induced 2)
- RGL1 (ral guanine nucleotide dissociation stimulator like 1)
- RGS2 (regulator of G protein signaling 2)
- RHOBTB2 (Rho related BTB domain containing 2)
- RPL3L (ribosomal protein L3 like)
- RPS6KA5 (ribosomal protein S6 kinase A5)
- RTN2 (reticulon 2)
- RUNDC3B (RUN domain containing 3B)
- SAT1 (spermidine/spermine N1-acetyltransferase 1)
- SELENOP (selenoprotein P)
- SERPINB5 (serpin family B member 5)
- SERPINB9 (serpin family B member 9)
- SERPINI1 (serpin family I member 1)
- SH3GL3 (SH3 domain containing GRB2 like 3, endophilin A3)
- SIRT4 (sirtuin 4)
- SLC17A7 (solute carrier family 17 member 7)
- SLC30A3 (solute carrier family 30 member 3)
- SNN (stannin)
- SORBS1 (sorbin and SH3 domain containing 1)
- SOX9 (SRY-box transcription factor 9)
- SPTAN1 (spectrin alpha, non-erythrocytic 1)
- ST3GAL5 (ST3 beta-galactoside alpha-2,3-sialyltransferase 5)
- STON1 (stonin 1)
- STXBP1 (syntaxin binding protein 1)
- SYNE3 (spectrin repeat containing nuclear envelope family member 3)
- SYT11 (synaptotagmin 11)
- TBXA2R (thromboxane A2 receptor)
- TENT5C (terminal nucleotidyltransferase 5C)
- TMCC2 (transmembrane and coiled-coil domain family 2)
- TMEM212 (transmembrane protein 212)
- TPMT (thiopurine S-methyltransferase)
- TUFT1 (tuftelin 1)
- WDR19 (WD repeat domain 19)
- WHRN (whirlin)
- XYLT1 (xylosyltransferase 1)
- ZBTB18 (zinc finger and BTB domain containing 18)
- ZCCHC24 (zinc finger CCHC-type containing 24)
- ZNF204P (zinc finger protein 204, pseudogene)

Decreased expression (99):
ACKR3 ADNP ADORA2B ANKFY1 ASPSCR1 BATF BRINP3 BRIP1 CCNL2 CDC37 CHMP6 COIL CTPS1 CUL1 CWF19L1 DDA1 DHX38 DKK1 DNAJC17 DTYMK EFNA1 EGR3 EIF2S3 EOGT FJX1
GABPA GATC GMEB1 GNA13 GTF2I GTF3C4 HIRIP3 HNRNPF HP1BP3 ID1 INHBB IRS1 IRX5 KCTD20 KEAP1 KMT5A LRP8 LY6G5C MBTPS2 METTL8 MOCS3 MPDU1 MYC NIP7 NMD3
NME6 NR1H3 NT5C OSGEPL1 P2RX4 PGGT1B PHLDA3 PLK1 PLPP2 POGK PPAN PSMC3 PUS1 RASGRP1 RMND1 RNF146 SKA1 SLC35H1 SLC6A14 SREK1 SRSF4 SRSF8 STC2 SYTL2 TEDC2
TET3 TMEM230 TNFRSF12A TOMM22 TRIB3 TRIM16 TRMU TRPS1 TSKU TSPAN1 UBL4A UBXN8 VPS54 WDR74 XBP1 YIPF5 ZBTB6 ZFYVE21 ZHX2 ZIC1 ZNF672 ZNF675 ZNF692 ZNHIT2
